Organism: Homo sapiens
Source: CM4AI KOLF21J CRISPRi Gene Perturbation Atlas, Harmonizome

Up-regulated genes (250):
ACE2, SLC4A2, ARHGAP36, ASB12, SLFN11, IL20RB, SHOX2, F2RL2, SPIRE1, ICAM5, OVOL3, FMO3, SMIM32, MS4A15, PLPP4, AKAIN1, OR52N4, SH2D6, ACTL10, WFDC8, ODR4, CYP3A4, LY6K, TIGD3, DUSP15,
NFKBIE, CACNG1, IFITM10, EPO, MYOC, SPAG6, FAM163B, SURF2, ASB11, H2BK1, PHACTR3, OCIAD1, TMEM186, SCG5, DNAJC22, ITGB2, RIIAD1, GJB2, IRX4, POLRMT, NIM1K, GIGYF1, RUFY3, TAS2R10, SLC2A6,
CIMIP4, OR51A7, LRRC63, DEF6, INTS6L, GCHFR, RGS11, MS4A5, FBXL8, CASQ1, IFNL4, CHRNG, MTMR11, LYL1, NLRP3, GOLGA8K, NTRK2, SERPIND1, EOMES, SBF2, SCN4A, MYADML2, EXOC3L1, DNAJB13, SIAE,
IL17B, TGM7, PDE6C, OR14J1, CCDC138, P2RY13, STX11, SLC22A13, KCNE2, ZC3H11B, OR10H1, ZNF99, BTN3A1, HRH1, ZNF385A, UFD1, OR4D9, POPDC2, TRPM1, TMEM217, DNASE1L2, CD79A, DNAAF6, TSPAN19, IL36R,
TAF1L, STN1, MYZAP, REC114, OR56A3, BMP8A, ECH1, PTK6, PIWIL3, OTUD6A, ZNG1B, C7, TAF7L, KLK12, IMPDH1, UBE2E2, SLC25A26, LOC124903317, CXorf58, MAMDC4, CGA, CLDN9, BLNK, LRRC46, FAM90A1,
SLC39A9, ZNF324, PRSS57, GPR83, NCR3, HSPB9, KREMEN2, KCNT1, GMPPB, CCDC13, CNTNAP4, HAL, HGD, ASPA, PSORS1C1, OIT3, OST4, GJA5, CEP15, GDF6, ENTPD8, GSC, KHDC3L, FGG, CLDN14,
HSD3B7, CAPNS1, SPATS1, NR1I3, ZNF81, PRRX1, CRMP1, GCM2, FAM81B, PALM2AKAP2, LMBR1, UGT2B17, TAS2R50, CLCF1, MMP10, ASGR2, DUSP26, PRSS41, PYROXD1, REELD1, VWA3A, SP6, INAVA, MPIG6B, ANKRD62,
NPIPA5, EBLN1, PHGR1, COQ3, BIN2, DYNC1I1, OR2AG1, VTN, LY6G6C, AJM1, PRDM7, ZNF449, MARCOL, ASB5, CAPN14, ANGPTL6, FNDC8, NUTM2D, LAGE3, AADACL3, CALHM2, CYP2D6, OR52H1, IL2RG, MUCL3,
TMEM94, SLC39A4, HES2, ZNF492, S100A9, PRG4, ZFTRAF1, CXCL1, ANKRD33B, TMEFF2, LHFPL7, SLC25A25, MAB21L2, HLX, LYPD6, PLEK2, TLE7, APOL3, TPSB2, RPA4, CNTF, CYLC2, TNFSF10, FAT2, GOLPH3,
YIPF2, CLTB, CNTROB, KLHL41, UBA6, CIMIP5, PLEKHM2, RNF227, ZNF365, SPAG8, LRG1, ACVRL1, KLHL6, AMER2, IFNK, MAP1LC3C, HTD2, RCN2, HAO2, C1orf162, HSBP1L1, ETV3L, TXNDC15, LRRC10B, ADAMTS20

Silenced gene: LLPH
